Set: CPC006 HEPG2 6H-l-690,488-10.0
Species: Homo sapiens
Database: Enrichr library LINCS L1000 Chem Pert
Set type: genes differentially expressed after treatment with a drug or compound
Resource: https://clue.io/

Up-regulated or higher (34):
CPD CHD3 CDHR1 C2CD2L PRDM16 EIF3M ELK4 CD4 ACTB MVB12B C5 SMC3 NPHP4 PLCE1 CDH3 CLCNKB EIF4B ZNHIT2 NCAPD2 CEP76 SLC5A6 HBEGF CLEC7A CLPX PAX4
ANXA11 DNTTIP2 ARAP2 CA14 NOP14-AS1 ZNHIT6 ATP6V0E1 MOCS2 ADH5

Down-regulated or lower (46):
- ADAR (adenosine deaminase RNA specific)
- AGRN (agrin)
- ALOX5AP (arachidonate 5-lipoxygenase activating protein)
- ALPK3 (alpha kinase 3)
- APBA1 (amyloid beta precursor protein binding family A member 1)
- ARHGAP33 (Rho GTPase activating protein 33)
- ARHGAP35 (Rho GTPase activating protein 35)
- ATP6V0E1 (ATPase H+ transporting V0 subunit e1)
- ATXN7L1 (ataxin 7 like 1)
- BCAT2 (branched chain amino acid transaminase 2)
- BMP7 (bone morphogenetic protein 7)
- BSPRY (B-box and SPRY domain containing)
- BZW1 (basic leucine zipper and W2 domains 1)
- CACNB1 (calcium voltage-gated channel auxiliary subunit beta 1)
- CADM4 (cell adhesion molecule 4)
- CD7 (CD7 molecule)
- CEP135 (centrosomal protein 135)
- CHIC2 (cysteine rich hydrophobic domain 2)
- COL11A2 (collagen type XI alpha 2 chain)
- CREBL2 (cAMP responsive element binding protein like 2)
- CYP2R1 (cytochrome P450 family 2 subfamily R member 1)
- DLEC1 (DLEC1 cilia and flagella associated protein)
- EDA2R (ectodysplasin A2 receptor)
- ICAM3 (intercellular adhesion molecule 3)
- IFT74 (intraflagellar transport 74)
- INTS9 (integrator complex subunit 9)
- LMX1B (LIM homeobox transcription factor 1 beta)
- MYL9 (myosin light chain 9)
- NCR1 (natural cytotoxicity triggering receptor 1)
- NPEPL1 (aminopeptidase like 1)
- NRSN2 (neurensin 2)
- NRTN (neurturin)
- OR10J1 (olfactory receptor family 10 subfamily J member 1)
- PKLR (pyruvate kinase L/R)
- PLXNA1 (plexin A1)
- POLR2I (RNA polymerase II subunit I)
- RAD9A (RAD9 checkpoint clamp component A)
- REEP4 (receptor accessory protein 4)
- RFPL2 (ret finger protein like 2)
- RGS5 (regulator of G protein signaling 5)
- RPL18 (ribosomal protein L18)
- RREB1 (ras responsive element binding protein 1)
- SIKE1 (suppressor of IKBKE 1)
- SLC3A2 (solute carrier family 3 member 2)
- SPAG7 (sperm associated antigen 7)
- SSTR3 (somatostatin receptor 3)
